# Coexpressed Gene Module M18A From Cerebral Cortex PMID18849986

Organism: Homo sapiens
Source: Enrichr library HDSigDB Human 2021
Set type: gene signatures collected for Huntington's disease research
Resource: https://www.hdinhd.org/

Genes (782):
AASDHPPT, ABAT, ABCA3, ABCE1, ABHD11, ABI1, ABR, ACAD10, ACADM, ACBD3, ACBD4, ACLY, ACSL4, ACTR1B, ACTR3, ACTR6, ACYP1, ADAM10, ADAP1, ADCY7, ADK, ADRM1, ADSS2, AGAP2, AGFG1,
AGK, AIMP1, AK5, AKAP1, AKAP9, AKT1, ALG13, AMBRA1, ANAPC10, ANKRD46, ANP32A, ANP32CP, AP1AR, AP3B1, AP4S1, APBA2, APC, APC2, API5, ARAP1, ARF5, ARHGEF7, ARL6IP1, ARL8B, ARMC8,
ARMCX1, ARPC3, ARPC4, ARPP19, ART3, ASAH1, ASF1A, ATAT1, ATF2, ATG13, ATG4B, ATMIN, ATP2B1, ATP2C1, ATP5IF1, ATP5MG, ATP5MGL, ATP5PB, ATP5PF, ATP6AP2, ATP6V0E2, ATP6V1A, ATR, ATRX, AZI2,
B3GALNT1, B3GALT2, B4GALT5, BAIAP2, BCAS2, BCL2L2, BET1, BEX4, BGN, BICD1, BLOC1S1, BMI1, BNIP3L, BRD2, BRD9, BRF2, BRINP3, BTBD1, BTBD3, BUB3, C1D, C1QBP, C2CD5, CAAP1, CABP1,
CACNA1I, CACTIN, CACYBP, CALM1, CALM2, CALM3, CAMSAP2, CAND1, CASD1, CAV2, CBLL1, CBLL2, CBR4, CBX3, CBX6, CCDC91, CCNG2, CCNT2, CCPG1, CCSER2, CCT6A, CD164, CD47, CDC42, CDH4,
CDK17, CDK5R1, CDK8, CDS1, CELF2, CEND1, CEP104, CEP57, CEP63, CERS6, CES2, CFAP410, CHD8, CHGB, CHL1, CHMP2B, CHMP5, CHORDC1, CHPF, CHRD, CIZ1, CLASP2, CLCC1, CLCN7, CLK3,
CLN3, CLN5, CNIH1, CNIH3, CNNM1, CNNM2, CNOT1, CNOT8, CNTNAP2, COG5, COMMD3-BMI1, COMMD8, COPS2, COPS5, COQ9, COX11, CPD, CPEB3, CPSF1, CPSF6, CPSF7, CREB1, CREBBP, CREBL2, CREBZF,
CREG1, CSE1L, CSNK1A1, CTDNEP1, CTIF, CTR9, CUL3, CUL4A, CUL5, CXCL12, CYP51A1, DBN1, DCAF6, DCAF7, DCK, DCPH1, DCUN1D4, DDX18, DEGS1, DENND5B, DENR, DERL1, DIRAS2, DKK2, DLD,
DLGAP1, DMXL2, DNAJA2, DNAJB6, DNAJB9, DNAJC10, DNAJC11, DNAJC6, DPM1, DR1, DYNC1LI1, DYNC2LI1, DZIP3, EAPP, EBNA1BP2, ECT2, EDEM3, EFEMP2, EFR3A, EHMT2, EID1, EIF2AK1, EIF3A, EIF3J, EIF3M,
EIF4G1, EIF4G2, ELOC, ELOVL4, EML1, ENOPH1, EPB41L3, EPM2AIP1, ESS2, ETFA, EXOC7, EXOSC4, FAM168A, FAM193B, FAM3C, FANCF, FBXO11, FBXO2, FBXO3, FBXW11, FDX1, FGL1, FHIP2B, FIP1L1, FKBP3,
FKBP8, FMR1, FRMD4A, FSD1, FUBP1, FXR2, FZD6, GABARAPL2, GALK2, GALNT1, GAP43, GAS2, GAS7, GASK1B, GEMIN2, GET1, GGH, GLCE, GLMN, GLRB, GNA11, GNE, GOLPH3, GPC1, GPR12,
GPR22, GRAMD1B, GRIK5, GRSF1, GTF2B, GTF2F2, GTF2H1, GTF3C1, GTPBP4, GULP1, H2AX, H2AZ1, HCFC2, HDAC2, HDGFL3, HECTD3, HIGD1A, HIKESHI, HINT1, HIRA, HIVEP1, HNRNPA3, HNRNPD, HNRNPDL, HNRNPH1,
HNRNPH2, HNRNPH3, HNRNPK, HSD17B14, HSP90AA1, HSP90AA4P, HSP90B1, HSP90B2P, HSPA13, HTATSF1, HYOU1, IBTK, IFT57, IKBKG, ILF3, IMP4, IMPACT, IMPDH1, INF2, INPP5K, INSIG2, IPO5, IRAG2, ISCA1, ITPK1,
JMJD1C, KCNAB1, KCND2, KDM4B, KDM5C, KIF2A, KIF5B, KLHL23, KPNA1, KPNA6, KPNB1, KRAS, KRIT1, KRR1, KRT10, LAMTOR3, LARP1, LARP4, LARP4B, LDHB, LDLRAD4, LEPR, LEPROT, LMO7, LPGAT1,
LPIN2, LRRC40, LRRD1, LRRTM4, LSM5, LTN1, LUC7L3, LYPLA1, LYRM2, LZTR1, MAD2L1, MAGOH, MAGOHB, MAIP1, MANSC1, MAP1A, MAP4K3, MAPK11, MAPK8IP3, MARCHF6, MARCHF7, MATR3, MAZ, MBD3, MBD4,
ME1, MEAF6, MED12, MED16, MED4, MED7, METTL5, MFN1, MGRN1, MINDY2, MKRN1, MKRN4P, MOB4, MOCS2, MRNIP, MRPS14, MRPS15, MRPS18B, MRPS28, MRPS30, MSANTD3-TMEFF1, MSH2, MTF2, MTMR1, MTMR2,
MTO1, MYRIP, NAA50, NAB1, NAP1L1, NAP1L2, NAP1L3, NBEA, NBN, NCBP1, NCBP2, NCBP2L, NCK1, NCKAP1, NCKIPSD, NCOR2, NDUFA5, NDUFAF7, NECTIN3, NEFL, NFE2L1, NIT1, NLGN1, NMT2, NOL7,
NOVA1, NOVA2, NPLOC4, NR1H2, NR2F1, NR2F2, NR3C1, NRAS, NRBF2, NRDC, NT5C1B, NT5C1B-RDH14, NTM, NTRK3, NUCB2, NUP153, NUP58, OAT, OGA, OGDH, OS9, OSBPL1A, OSBPL8, OSTM1, OTUB1,
OXSR1, P4HB, P4HTM, PABPN1, PAH, PAIP1, PAK1IP1, PAK5, PAPOLA, PAQR3, PCGF2, PCM1, PCMT1, PCNA, PCNP, PCSK1N, PDCD4, PDS5A, PDS5B, PDZRN4, PEG3, PEX26, PEX3, PFDN4, PGRMC1,
PGRMC2, PHC2, PHF14, PHYH, PI4KB, PICALM, PIGF, PIK3CB, PITPNM1, PKD1, PLEC, PLEKHJ1, PLEKHM2, POGZ, POLR1C, POLR2H, PPIP5K2, PPM1F, PPME1, PPP1CB, PPP1R26, PPP2R5C, PPP3CA, PPP3CC, PREPL,
PRKACB, PRKAG1, PRKAR1A, PRKCI, PRKCZ, PRR36, PSMA7, PSMC2, PSMC6, PTBP1, PTGES3, PTP4A1, PTPN20, PXN, QPCT, RAB11A, RAB11FIP2, RAB1A, RAB4A, RABGGTB, RAD17, RAD21, RAD50, RAN, RANBP2,
RANBP3, RANBP6, RANBP9, RAP2C, RAPGEF4, RB1, RB1CC1, RBBP6, RBM12, RBM25, RBM26, RBM48, RBMS1, RCBTB1, RCHY1, RCN2, RDH14, RECK, RECQL, REEP5, REV1, RINT1, RIOK3, RMDN1, RNF11,
RNF121, RNF14, RNF6, RNGTT, RPAP3, RPL18, RPL6, RPS15, RPS6KB1, RRP15, RSU1, RTN1, RTN4, SACM1L, SACS, SAFB, SARAF, SASH1, SCAND1, SCAP, SCCPDH, SCG3, SCP2, SDF4, SDHAF1,
SDHC, SDHD, SEC23A, SEC24B, SEC31A, SEC61G, SEC62, SEC63, SEH1L, SEMA3E, SEMA6B, SENP6, SET, SETD5, SETSIP, SFXN3, SGCB, SGPP1, SGSM2, SH3BGRL, SHC2, SHFL, SKP1, SLC12A7, SLC19A1,
SLC22A14, SLC25A24, SLC25A32, SLC30A5, SLC30A9, SLC35A3, SLC35A5, SLC4A7, SLC5A3, SLK, SLTM, SMAD2, SMAD4, SMARCA1, SMARCA2, SMARCA5, SMARCC2, SMC3, SMC4, SMN1, SMN2, SMNDC1, SMS, SMURF1, SNAPC2,
SNAPC3, SNRPD1, SNRPE, SNX16, SNX2, SNX24, SOCS5, SORBS3, SOX12, SOX4, SPAG16, SPAG7, SPAST, SPATA20, SPOP, SPTAN1, SQSTM1, SRP19, SRP72, SRPK2, SRRM1, SRSF3, SS18L1, SSBP1, SSBP2,
SSR1, ST13, ST13P4, ST13P5, STK11, STOML1, STRN3, STX7, SUB1, SUCLA2, SUMO1, SUN1, SYNJ1, TAF11, TAF7, TANK, TAX1BP1, TBC1D30, TBC1D9B, TBCCD1, TCAF1, TCERG1, TCF25, TCIM, TCP1,
TEFM, TESK1, TEX261, TFB2M, TFE3, TGFBRAP1, TGOLN2, THAP1, THOC7, THUMPD1, TIA1, TLK1, TM2D1, TMCO1, TMED2, TMEFF1, TMEM109, TMEM132A, TMEM135, TMEM214, TMEM231, TMEM267, TMEM43, TMEM8B, TNK2,
TOGARAM1, TOM1, TOMM20, TOP2B, TOPBP1, TPD52, TRAPPC10, TRAPPC11, TRAPPC13, TRAPPC3, TRHDE, TRIM33, TRIM36, TRMT1L, TSC22D2, TSNAX, TSPYL1, TSPYL6, TSR1, TSSK2, TTC9, TUBGCP3, TUG1, TXN, TXNRD2,
UBA2, UBA3, UBAP2L, UBE2B, UBE2D2, UBE2J1, UBE2K, UBE2L3, UBE2L5, UBE2V2, UBE2Z, UBL3, UBQLN2, UBR5, UBXN2B, UFM1, ULK2, UPF3A, UQCRB, UQCRC2, URM1, USP12, USP21, USP33, USP9X,
VAMP4, VAMP7, VPS13A, VPS13D, VPS26A, WASF1, WBP4, WDFY3, WDR11, WDR13, WDR6, WWC1, WWP1, XK, YIPF4, YRDC, YTHDC2, YTHDF2, YTHDF3, YWHAB, YWHAZ, ZBTB11, ZBTB17, ZBTB22, ZC3H15,
ZC3H3, ZC3H7A, ZCCHC10, ZMYM3, ZNF280D, ZNF623, ZYX

Study: PMID:18849986
